# VU-0400193-3

Organism: Homo sapiens
Source: Enrichr library LINCS L1000 Chem Pert Consensus Sigs
Set type: genes differentially expressed after treatment with a drug or compound
Resource: https://maayanlab.cloud/sigcom-lincs/#/Download

Up-regulated or higher (248):
CASP4, LMO2, LYRM4, TSPAN1, MET, G0S2, SLC19A2, ST3GAL4, CP, IL1R1, MMADHC, MUC16, MRPL49, CYBRD1, FAM13A, COPS4, SRPRA, VAMP8, ARHGAP32, SLPI, CDCA4, CHSY1, FGFR3, SLC30A1, RAB13,
GUCY1B1, ZNF264, NME7, HOXB2, CASP1, KRT19, FANCL, SC5D, MAFB, MT1H, ZW10, BLNK, FOXC1, PACSIN3, SELENOP, TMED7, SFTPA2, LITAF, SFTPC, SFTPB, SPCS3, MARCO, SSR2, MDK, TIMM17B,
INSR, FIS1, IKZF1, SDC2, FGA, RAB20, C1R, PSMD11, ARMCX2, ZSCAN18, MAGEA3, THAP11, SERPING1, CLIC1, AGR2, CYC1, ADIRF, PTS, NNMT, RAB9A, CD59, TFPI, CRK, PLEKHF2, MPZL2,
RSAD2, OTUB1, LST1, ENPP4, NDUFV2, RBP1, TRMT112, CD93, CD82, KCTD14, CLIC5, CFI, NTS, MED28, FMO3, TOR1A, CNOT8, TBC1D9, ZNF91, COMMD10, ICAM1, NPTX2, IFITM2, NFIB, OXR1,
TNFSF10, DEFB1, CDC42, PWP1, KLHL9, HSBP1, PF4, RBBP4, TFPI2, STEAP1, ZNF329, TRAM1, LY6E, PPARG, NID1, IL6ST, HBB, FTO, IGF2BP3, TGM2, SORBS2, VRK2, KRT23, CLC, FHL2,
CD40, C4BPA, ERAP1, RBBP8, PCLAF, ZNF277, ELK3, F2RL1, ARHGAP29, SPAG16, PSCA, MDFIC, POLE2, PPID, PRKAR2B, MX1, PLAC8, GTF2A2, PLEK, CTNND1, SLC39A8, TMT1A, EPN2, MSH6, APIP,
TAGLN2, RARRES2, STIMATE, MT1F, PUF60, PLCB3, ELF5, DEPTOR, STOM, HOPX, CYP4B1, TRAPPC4, MT1HL1, RDX, PLSCR4, EI24, TSPAN13, EIF5A, SPON2, PALMD, GUCY1A1, CDKN1C, AGTR1, FGG, PPBP,
GPATCH8, GPR37, CFHR2, GLO1, MT1M, FBXW7, PPA2, OPHN1, LDOC1, PSD3, ZNF586, FAM114A1, ZNF93, CFAP45, PTGES, COQ2, ECHDC2, UPK1B, PUS3, EFNA1, LAT2, CYB5A, PUDP, CFH, MAGEA6,
SCGB1A1, FBXO3, SLC34A2, PON2, ADGRF5, C7, HP, UGP2, UAP1, CTBP2, AXL, RAPGEF2, NDRG2, RTN1, VCAN, IRF6, LXN, NINJ2, ADGRG6, PBX3, ANP32A, SRC, TXNIP, CAST, TSPAN5,
WASHC4, SCYL3, RBM3, ACTB, GSTO1, GRAMD1C, EIF3I, PID1, PDHX, SNRPB, MT1E, NR2F2, MT2A, BASP1, DEPP1, GTPBP8, HAT1, VEZF1, HS3ST1, GRB14, NPY1R, TFR2, PSMC3

Down-regulated or lower (245):
PTHLH, SPRR2B, PNMA2, EGR2, SESN1, ALDOA, FST, NTRK2, SCG5, CHAC1, ALOX15B, RPS4Y1, TFF3, SOX9, JMJD6, LCK, AACS, ST18, CEMIP, SYNM, CRCT1, SORT1, MID1IP1, PILRB, PTPRCAP,
TLR4, FASN, NPIPA1, MAP4K4, MXRA7, CALML3, PRUNE2, DAAM2, ACE2, EPHA3, HSPA1A, NOL8, PPDPF, ZNF589, IL2RG, ZDHHC24, DHRS2, CDK11A, CCL20, NFASC, TRH, ZFP36, GPRC5B, CHI3L1, INVS,
TECR, ITK, LUC7L3, CAPN15, SERPINA1, IL32, STC2, FLNA, TOX, FCGBP, COMP, KCTD5, SCD, CD1E, GABRE, ETHE1, ZC3H12A, NMU, DIPK1A, LGALS3BP, BCL11B, TSC22D1, FAM117A, JAG1, ITPKB,
ZNF395, PKN1, AVIL, SLC26A3, ACP6, SLC25A1, PI4KA, DDX3Y, TIPARP, TNIK, P2RY13, VNN1, G6PD, TES, PLCB1, PER1, CD69, CYCS, HACD1, HSPA6, SHB, NQO1, CD3D, IFFO1, UBASH3A,
INSM1, ZIC1, TENM1, PTCH1, MMP3, HMG20B, DCT, PNMA1, PFKL, LYST, SULT1C2, ABCC1, MYBL1, AOC1, PCK2, ADRB2, PROM1, ITM2A, CDK5RAP3, LGALS4, PFKP, EMP1, CKM, CXCL14, DNAJB1,
MFSD12, PCP4, APOLD1, GIPC2, ODC1, DKK1, LIPG, AKAP1, PAN2, TEX2, CCN3, FTH1, DAB2, IKBKE, ADO, NLGN1, ATP8A1, RBM34, TLN1, CAPN3, GGH, DGKZ, LGR5, NDP, KLHL21,
SCG2, FABP7, GAS6, HSPB8, LCN2, ACOT7, PTH2R, WFDC1, ADAM10, MAD1L1, CDC25B, KIAA0930, SCPEP1, AZGP1, DDX5, MICAL1, HSPH1, DEFA5, CALR, VAT1, ZFAND5, YBX1, ENO2, PI3, ITPK1,
HMOX1, RRBP1, TNFRSF25, PGGHG, IL13RA2, IFRD1, MED15, AKR1C3, SLC26A6, HMGCS1, POU4F1, DUSP2, TCTA, GALNT6, WBP2, S100A10, ECM1, CHMP4A, GPI, ST3GAL5, UGT2B17, JAK1, SLC67A1, CST7, ASNS,
S100A7, CD96, SLC1A4, PENK, BIK, IGFBP6, CNPY3, KLK11, PTGER4, TPP1, CDH17, JUNB, KLK10, PRKCA, FAM50A, SQSTM1, KPNA2, GOLGA8A, CKS2, EEIG1, PKM, PPFIA1, CDC42BPB, TOB1, CLTB,
POLR2I, NRCAM, KRT6A, VEGFA, TPSB2, LSM5, ARHGAP45, SMTN, KRT14, TPSAB1, FBP1, KLF2, GABRA2, G3BP1, NDRG1, PDZK1IP1, HGS, ASS1, ACAP1, AKR1B10
